AB-73-SW45_0.01uM
Homo sapiens, Harmonizome dataset NIBR DRUG-seq U2OS MoA Box Gene Expression Profiles

Dose=0.01uM, Citalopram, 5-HT Reuptake Inhibitors targeting SLC6A4 (Novartis, 2771)

Link: https://pubchem.ncbi.nlm.nih.gov/compound/2771
Set type: drug perturbation
Association: gene-drug perturbation associations by differential expression of gene following drug perturbation
Measurement: gene expression by RNA-seq

Increased expression (34):
RPLP1, RPS14, HHATL, UQCR10, RPL41, C19orf33, COX6B1, RPLP2, RPL38, S100A6, RPS19, RPS21, S100A2, ROMO1, LGALS1, NAA38, RPS18, S100A9, MZT2B, RPL37, FAU, MT1E, COX6A1, RPL36, RPL18A,
NDUFA11, GSTP1, UBC, RPL18, CHURC1-FNTB, NDUFA13, RPL34, RPS29, UBL5

Decreased expression (3):
- DOCK2 (dedicator of cytokinesis 2)
- RTKN (rhotekin)
- HNRNPAB (heterogeneous nuclear ribonucleoprotein A/B)
